Organism: Mus musculus (genes given as human orthologs)
Source: ChEA3 benchmark signatures
Content: genes that go up after a single transcription factor is knocked out, knocked down or overexpressed (GEO study)

Genes (213):
ABRACL, ACAT2, AHCY, AKR1A1, ALDH9A1, ALDOA, AMOT, APOE, ATP5MC3, ATP6V1G1, BEX3, BEX4, BLMH, BST2, BTF3, CALR, CBX3, CCT5, CCT7, CD24, CDC123, CDCA5, CDH1, CDK2AP1, CDK4,
CFAP20, CFL1, CHMP4B, CKS1B, CLK1, CNBP, CNIH1, COX7A2L, CSNK2B, CSTB, CTSL, DDIT4, DDX1, DDX17, DDX39A, DEGS1, DNMT3B, DSTN, EEF1B2, EEF1G, EEF2, EIF1B, EIF3F, EIF3I, EIF4H,
FABP5, FASN, FKBP3, FLNB, FST, FTH1, FUNDC2, FUS, FYRD1, GAR1, GGA2, GJA1, GLRX3, GNAI2, GNAS, HMGB2, HMGB3, HMGCS1, HMGN1, HMGN5, HNRNPA0, HNRNPA2B1, HNRNPDL, HSPA8, ID1,
IDH3G, IDI1, IGF2, IGFBP2, ILK, JPT1, KRT18, LAPTM4B, LDHA, LDHB, LIN28A, LUC7L3, MAGED1, MALAT1, MARCKS, MARCKSL1, MCM7, MDH2, MDK, MEG3, MRFAP1, MT1A, MT2A, MTCH1, MYH9,
NACA, NDUFA1, NDUFS2, NEUROG3, NHP2, NR1I4, NT5DC2, NUTF2, ODC1, OTX2, P4HB, PARK7, PCBP1, PCBP2, PCBP4, PDCD4, PEBP1, PGD, PGK1, PGRMC1, PHB2, PIGQ, PIM2, PKM, PLP2,
POMP, PRDX2, PRMT1, PROM1, PSMA7, PSMC4, PSME1, PSME2, PYCR2, RAB9A, RACK1, RAN, RBBP7, RBM3, RBPMS2, RNPS1, RPL10, RPL10A, RPL13A, RPL14, RPL21, RPL22L1, RPL23A, RPL27, RPL3,
RPL36, RPL36A, RPL39, RPL4, RPL7, RPL8, RPLP0, RPLP1, RPS12, RPS13, RPS15A, RPS18, RPS19, RPS20, RPS21, RPS23, RPS24, RPS25, RPS27A, RPS27L, RPS29, RPS4X, RPS7, RPS8, RPSA,
SEM1, SERBP1, SH3BGRL, SLC25A3, SLC2A1, SNHG4, SNRNP25, SNRPA, SNRPB, SNRPE, SNRPG, SOD1, STX3, SUMO1, SYCP3, TAF10, TALDO1, TBXT, TCEAL8, TCEAL9, TEAD2, TKT, TMBIM6, TOMM20, TOMM6,
TOPBP1, TPM4, TPT1, TRH, TUBA1A, UBALD2, UBE2E1, UQCRC2, UQCRH, VBP1, VCP, VDAC2, YWHAE

Experiment: NEUROG3 OE MOUSE GSE3653 CREEDSID GENE 1660 UP
